Gene set: Genes Down-Regulated In Expression In Hippocampus Of 20 Wk N171-82Q HD Mice GSE44306
Species: Homo sapiens
Database: Enrichr library HDSigDB Human 2021
Study: GSE44306
Set type: gene signatures collected for Huntington's disease research
Resource: https://www.hdinhd.org/

Genes (167):
ZMYND8, LRATD1, MAST3, BAIAP2, SMOC2, NEURL1B, NREP, GXYLT2, ERVFRD-1, LINGO3, LURAP1L, KALRN, DGKZ, LYST, SOWAHA, CLCNKA, LY6K, KCNQ3, PDZD2, PITPNM2, HTRA4, VWA3B, GPD1, DGAT2, HOMER3,
HTR1B, PRKCB, CA4, ADCY1, RASL11A, LRRC10B, ANO3, LCT, CTXN1, LEFTY2, JPH1, GRM2, KDM7A, ATP2B1, GPR139, LZTS3, CNTNAP5, PTGS2, LEFTY1, RAB15, TAFA1, NPAS4, KCNJ9, LYNX1-SLURP2, NPNT,
CNIH2, SSTR4, HTR4, PENK, KCTD4, PRKCD, THBS3, ENC1, C1QL3, BOK, KRT33A, CAMTA2, ALOX12B, RASD2, LIN7B, CNKSR2, UTF1, CDH24, PLK2, CAP2, RSKR, PLK5, C1QL2, BRINP1, RASGRP1,
ORAI2, FAM131A, EPOP, YWHAH, WIPF3, SLC30A3, NSMF, RASD1, WNT11, FAM117A, NAT14, TANC1, ROR1, SYT7, CPNE9, SMAD3, LIMD2, PPP1R1A, SIPA1L2, CHGB, DLGAP1, KCNG2, PSRC1, GABRD, DSP,
IQGAP2, MDGA1, NPTX1, AHCYL2, TNFRSF25, ITPKA, THEM7P, FAM163B, SEPTIN5, ECEL1, HSPA1A, OLFM1, DRD5, DUSP7, CACNA1H, DDN, ADAMTS17, JUN, EPN3, PPP3CA, CDC40, CRACDL, GRIN2A, KCNH3, GABRA5,
ANXA11, GAL3ST3, RIN1, NKD2, CLCNKB, CAMKK1, FOSL2, OLFML2B, KCNK4, ACTA1, TRAV38-1, SDC1, PGBD5, HMCN1, BAMBI, STXBP6, RFX3, NELL2, WFS1, SV2C, SEMA7A, LYNX1, EVC2, CAMK2A, EXTL1,
TRPC6, ARHGAP39, GIT1, GALNT17, CABP7, CGN, ARC, ADRA1D, RASL10A, ARPC2, RYR1, TRAV38-2DV8, OR51S1, SIGLEC15, GJD3, HSPA1B, SYNGAP1
